Organism: Mus musculus
Source: Enrichr library RNAseq Automatic GEO Signatures Mouse
Set type: genes differentially expressed between conditions of a GEO RNA-seq study

Up-regulated or higher (250):
Abcg1, Ablim3, Ackr5, Adamts17, Adamts3, Adgrl4, Adk, Adora2a, Afap1l1, Aif1l, Aldh1a3, Angpt2, Aplnr, Apold1, Apoo-ps, Aqp1, Arap3, Arpc1b, Art3, Atp2a3, BC028528, Bcam, Bcl6b, Bst1, C1qtnf1,
C1qtnf9, Cacna1g, Camkk1, Card10, Cbs, Ccdc85a, Cd300lg, Cd34, Cd93, Cda, Cdh5, Cdh6, Chst7, Chtf18, Cks1b, Cldn15, Cldn5, Cntn1, Col11a1, Col4a3, Cpe, Cpm, Crispld1, Crym, Csgalnact1,
Ctla2a, Cxcl9, Cyp4b1, Cyyr1, Depp1, Dll4, Drp2, Dpysl5, Dusp2, Ecm1, Ecrg4, Ednrb, Egfl7, Egflam, Egr4, Emb, Emilin1, Eng, Epor, Esam, Ets1, Evi5l, F830016B08Rik, Fam167b, Fam180a,
Fkbp9, Flt1, Flt4, Fmnl3, Fmod, Foxj1, Frem2, Fscn1, Fstl1, Galnt14, Gbp4, Gdf15, Ggta1, Gimap1, Gimap4, Gimap5, Gimap6, Gja4, Gjc1, Glis2, Gm12250, Gm16867, Gm20458, Gm4841, Gm525,
Gpihbp1, Gpr4, Grap, Grk5, Gstm2, Gvin-ps4, Hacd3, Hba-a1, Hcls1, Hpse2, Hspa12b, Htra1, Hyal2, Icam2, Ifi44, Ifngr2, Igfbp7, Iigp1, Inka1, Iqsec1, Isyna1, Jcad, Kank3, Kit, Krt32,
Lamc3, Lhx6, Lrrc32, Lrrc42, Lurap1l, Ly6c1, Mafg, Mapk11, Mcf2l, Mcoln1, Megf6, Mfng, Mill1, Mmp17, Mmrn2, Mgat1, Mpp2, Nanos1, Nell2, Nes, Niban2, Nid1, Nid2, Nnat, Nostrin,
Notch4, Nrarp, Nrp1, Oaf, P3h1, Parm1, Pde2a, Pdgfb, Pdlim2, Pecam1, Phgdh, Pi15, Plod1, Plpp1, Plvap, Plxdc2, Plxna4, Pola2, Rbp7, Pon2, Pparg, Prex2, Prss12, Ranbp17, Rasip1,
Rasl11a, Rbp1, Rgcc, Rgl1, Rhbdl3, Rhog, Robo4, RP24-77E13.4, Rpain, Rpl15-ps3, Rtp3, Runx1t1, S1pr1, S1pr3, Scarb1, Scarf1, Sema6b, Septin4, Serpinb9, Serpine2, Sh2d3c, Sh3tc1, She, Siva1, Dda1,
Slc38a5, Slc40a1, Slc43a3, Slc6a6, Slc6a9, Slc7a1, Slco2b1, Slit2, Snai1, Snrk, Snrpb, Sox17, Sox18, Sox7, Sparc, Sparcl1, Stom, Sult1a1, Syt12, Tbc1d25, Tcf15, Tek, Tgfb1, Tgtp2, Tie1,
Tmcc3, Tmeff2, Tmem158, Tmem160, Tmem184b, Tmem204, Tmem221, Tnfaip2, Tnfsf10, Tpbgl, Tpst2, Trim30a, Tspan15, Tspan17, Tspan4, Tspo, Ttl, Txndc5, Unc45b, Unc93b1, Upp1, Ushbp1, Vstm4, Vwa3a, Zeb2

Down-regulated or lower (250):
5031439G07Rik, Aard, Abcb10, Abcb9, Acaca, Acot6, Adcy5, Adgrg2, Aebp1, Aga, Agtpbp1, AI429214, AI597479, Akap7, Aldh1l1, Amz1, Ankmy2, Apobr, Apod, Apol11b, Arhgap1, Arhgap39, Arhgap40, Armc8, Asic4,
Asph, Atp1a2, Azin2, BC003331, BC026585, Bcap29, Borcs5, Btbd19, C3, Cacnb3, Calml3, Casq2, Ccdc122, Cdca7, Cdyl, Cep295, Cep70, Cetn4, Cibar1, Cited4, Ckap5, Clasp1, Clstn1, Clxn, Cntfr,
Coa4, Cpxm2, Crebzf, Cryzl1, Csgalnact2, Csn1s2b, Cstf2t, Cutal, Cwc22, Cwf19l2, Dars1, Dbi, Ddx59, Dgat2, Dipk2a, Dkk3, Dlg5, Dmpk, Dnajb5, Dpm1, Dync2li1, Eeig2, Egfl6, Elovl6, Emd,
Enkur, Epm2a, Erbin, Etv1, Etv5, Fads1, Fam20c, Fam241b, Fbxl3, Fbxo28, Fcgbpl1, Fndc5, Fut8, Fyb1, G2e3, Gbe1, Gfra2, Gm10123, Gm12892, Gm14117, Gm15157, Gm15519, Gm2a, Gm3252, Gm6565,
Gm6863, Golph3l, Gpam, Gpc2, Gpr179, Gpsm2, Gpt2, Grik3, Gstk1, Gtf2f2, H1f0, H1f2, Hnmt, Hnrnpa0, Hnrnpd, Ift57, Ift74, Ik, Impact, Rif1, Irak1bp1, Itgb4, Jade1, Kcnq5, Kctd4,
Kif13a, Kif5a, Large2, Lbhd2, Lgr4, Lmln, Lmo4, Lrpprc, Lrrc36, Lsm14b, Lyplal1, Macroh2a2, Matn2, Max, Pcm1, Mdk, Med6, Mfap1b, Micu2, Mmab, Mogat2, Mthfs, Mtif2, Mtm1, Mtmr11,
Mtx3, Muc15, Ncoa1, Nebl, Nexn, Nipal2, Nptx1, Nsdhl, Nxpe3, Nyap1, Ofd1, Opa1, Osbpl10, Oxsr1, Pam16l, Pamr1, Pcca, Pcdhb9, Pcdhga6, Pcp4, Pgbd1, Ggt1, Phf21a, Phkb, Plekha5,
Pnn, Ppp1ccb, Ppp1r12c, Prkaca, Prr7, Psd2, Pspc1, Ptch1, Ptch2, Pyroxd1, Rab15, Rab23, Rad9b, Rap1gap2, Rassf9, Rcor1, Cck, Ripor2, Rnf169, Rraga, Rragb, Rrp12, Samd4, Senp7, Sez6l,
Sfrp1, Sh3rf2, Shisa4, Shroom1, Slc25a21, Slc25a24, Slc35g1, Slc5a7, Slit3, Smarcc2, Snph, Snx14, Sorcs2, Spsb4, St6galnac2, Stat4, Stk11, Strbp, Tagap, Tanc2, Tcaim, Thap12, Tlcd1, Tmem117, Tmem209,
Tmem265, Tnfsf13, Tnni2, Top2b, Tppp3, Trappc8, Trdmt1, Trim59, Trim68, Trip4, Trmt11, Tub, Uba52rt, Ublcp1, Unc5b, Usp48, Utp6, Vdac1, Vipr1, Vwa7, Vxn, Xrcc5, Zfp532, Zfp65, Zfp953

Gene set: Laminin-Binding Integrins Secretory Lactation GSE132281 1
Study: GSE132281
